CFHR3
Homo sapiens, Harmonizome dataset LINCS L1000 CMAP CRISPR Knockout Consensus Signatures

complement factor H-related 3. The protein encoded by this gene is a secreted protein, which belongs to the complement factor H-related protein family. It binds to heparin, and may be involved in complement regulation. Mutations in this gene are associated with decreased risk of age-related macular degeneration, and with an increased risk of atypical hemolytic-uremic syndrome. Alternatively spliced transcript variants encoding different isoforms have been found for this gene. [provided by RefSeq, Oct 2011] (NCBI Entrez Gene Database, 10878)

Link: https://ncbi.nlm.nih.gov/gene/10878
Set type: gene perturbation
Association: gene-gene associations by differential expression of gene A following perturbation of gene B
Measurement: gene expression by L1000 assay

Increased expression (249):
IFI27 IFI44L IFI6 IFIT1 ISG15 TFPI IFITM1 IFIT3 MT1E HERPUD1 HSPB1 ISG20 EIF1AY ADIRF IL6ST MX2 TNFSF10 IRF7 IFI44 OAS2 RSAD2 WASHC4 OAS1 OAS3 MT1F
MX1 WIF1 MT1H OASL CNOT4 MT1G H2BC5 COCH RIGI GNAS HERC5 MT2A STAT3 IFIT5 GNAI1 COX7B PELI2 HERC6 FABP5 ACTB ID3 IFIT2 SELENOP SP110 XPO7
DNAJB9 RPS5 SAT1 BST2 RBBP4 TUBB2A AQP3 FOXF1 HSPA1A AOC1 RALB CPM KDM5D ATP5PD CLU RPS4Y1 MT1X TSPAN31 MT1HL1 RPS27L LXN SFN CHMP5 UQCRH XAF1
USP18 RHOB MAGT1 KLK10 CADM1 FKBP11 GPRC5A TBX3 HMBOX1 NEBL STOM UGCG IFITM2 BAMBI ELOB ADPRM KDM5A PARP12 DIO2 ARHGEF3 ADH5 IRF9 TSC22D2 FXYD3 COX6A1
CTBS DKK1 COG7 CXCL2 GPM6B GALNT1 SLC27A2 NDUFB3 C1S GNG5 SERPINB1 IGFBP5 HSD11B2 KCNJ15 H2AC6 PSMD10 CSRP3 LGALS3BP ARPC3 BDH2 SMAD6 UBE2E1 TACSTD2 LGALS3 GCH1
SPTBN1 CTSH BAZ2B S100A7 XBP1 TSPAN7 SLC30A1 SERPINA1 LITAF SERF2 FRZB REEP5 SSR4 PDLIM1 TAB2 PLPBP COX7A2 IGF1R PITX3 PEX2 H2AC8 S100A2 TRIM22 ALDH1A3 SERPINB2
HSPD1 ALDH6A1 COX5B GTF2H2B SNX11 PHACTR4 AMH LYRM2 LRRC17 REG3A DCTN4 CCL20 ABCG2 TOX ALDH7A1 SPATS2L CNTN1 CDC42 SEC24A NDUFB1 TMEM176B HSP90AA1 EAF2 PHF11 PI3
S100A11 GTF2H5 CFLAR NR2F2 KL ATP5F1E TENT5A TXNDC15 LMBRD1 BBX CPS1 TAF9B MRPS33 SPRR1B DDIT3 STAT1 PLIN2 HTR2B TMEM140 CTNNB1 TMEM100 MBNL2 LAMA3 RAPGEF2 CD93
H2BC12 CHPT1 TANK MAT2B CHRNA9 PLSCR4 ABCA1 CAMK2N1 HOPX CHST15 PPP1R11 RPL36 SPOP MALL BASP1 CDKN1A GADD45B CASP7 PLSCR1 NEK7 ELL2 GSTZ1 CRABP1 ARMCX3 NEDD9
TMEM106B TRIM29 NUDT4 DEFB1 MTF2 IFITM3 OGT RPA3 HNMT DDT GOLT1B MARF1 SLIRP UQCRC2 STX12 CDC42SE1 AKR1B10 EIF2S3 DMAC2L RPL11 KLF7 SMPDL3A C6orf62 ASS1

Decreased expression (250):
ADO, BHLHE41, CHI3L1, S100A8, APMAP, XIC, AZGP1, EGR2, COL1A2, SEMA3C, MMP1, STUB1, DGKZ, PAN2, PTGS2, APOD, GAS1, SCGB1D2, ZNF395, LMNB2, TFRC, EFHD2, PIP, DEPTOR, LRRC15,
KLHDC3, PDE4DIP, SLC38A1, MMP3, MFAP5, AURKB, HOXC6, MYBL2, EPHB4, LRIG1, CIAO3, FHOD3, STEAP3, ARNT2, CADPS2, TGFB1, GRB7, GOLGA8A, EIF3B, AKT1, PMM2, MCM7, PYGB, FAM3C, TNC,
MTA1, PXN, LONP1, NUDT11, CXCL9, DEGS1, SCGB2A1, PLK1, TLN1, SLC7A5, CRYM, PROM1, SOX11, CLIP2, S100A9, EHHADH, COMP, NVL, YKT6, MMP9, FASN, SIRPA, OBSL1, CBS, LTF,
MXRA7, TSPO, CAMP, FKBP4, RTN1, GPNMB, CALR, CRISP3, PAFAH1B1, WASF1, PTMS, COL6A1, CLEC10A, GPC1, NNMT, DHCR24, NLGN4X, MGAT4B, NELL2, SFRP1, LGR4, SYNM, FAM168B, DES, UGT2B28,
HOXB2, DNMT1, JMJD6, FIS1, POSTN, TWF2, TOP2A, SNX7, TSPYL5, ELANE, MSL1, SKIC2, PAFAH1B3, NXN, PLA2G7, P3H2, CILP, INTS1, FOXM1, PKP2, RAPSN, PRUNE2, ASRGL1, CHST1, NUDT9,
ADCY1, MB, SCGB2A2, GREM1, IQCE, MOK, KLHDC2, KIAA0930, DIPK1A, ANPEP, ADAM28, CBX6, SH2D2A, TNK2, H2AX, MUC16, PDGFRL, ENTPD6, ESPL1, RPL10, NRN1, DUSP2, PLCXD1, PILRB, SLC3A1,
MICALL2, TMPRSS4, LGR5, SLC1A1, MYBL1, APBA2, ZNF274, WT1, FCER1A, POLG2, TNNI2, ACADVL, SLC35E2B, B4GALT3, POLE, PLPP2, HDAC9, PFKM, TCF7L1, NTS, ITGB7, MPRIP, SIRT3, PAK4, STEAP1,
TTN, CSPG4, SCARB1, WNT5A, MAGED1, ABCC4, ADCY2, SLC4A2, FABP6, CP, CTBP2, SYNE3, EXOSC7, HLA-DQA1, PLXNB2, TARDBP, TMC6, NCAPD2, RANGAP1, SGK1, BRD4, PTPRF, NLRP2, DPYSL3, ARHGAP22,
MAP7, IDH3B, VEGFA, EIF6, REC8, NRTN, BIRC5, NRGN, QPCT, TUFM, SPG7, PNPLA2, ATP2B2, CAPN15, FADS3, STX4, DHX9, PTGER3, TCAP, DGKD, BCL7A, PIMREG, CDC42BPB, PON3, SFRP4,
CDCA3, IPO13, TFF1, VPS51, PKM, CDC25B, CPSF4, PDLIM7, TNNC2, STARD7, TOMM40, IFRD2, ZBTB18, CLUH, POLD1, RNF126, PNPLA6, LRP12, MAPKAPK2, DLGAP5, MYH2, MMP7, AKR1B1, BTBD2, TCF4
